# CPC004 HCC515 6H-BRD-K87343924 (wortmannin)-10.0

Organism: Homo sapiens
Source: Enrichr library LINCS L1000 Chem Pert
Set type: genes differentially expressed after treatment with a drug or compound
Resource: https://clue.io/

Up-regulated or higher (52):
PTK2B PDLIM4 PRAF2 ARHGAP12 POLR2I BTF3P11 HUS1 BCL6 PHKA1 IL17RC AP2S1 NCR1 CRBN KAT7 ITGA10 STEAP1B BMP7 ERLIN1 DHRS7 AOX1 ACAN NEMP1 CLCNKB DTL KCNK15
ATN1 ASRGL1 PGAM1 TBC1D1 PSORS1C2 PRY SYNGR3 ETV2 FRS2 RAP1GAP CBLL1 INTS9 LOXL1 CYP1A2 ATP2B3 HTR5A MTMR7 TCF12 KAZN XPNPEP2 KDM4A HDC CRIM1 NIT1 DKFZP434A062
KHDRBS3 RPS6KB1

Down-regulated or lower (40):
- GUK1 (guanylate kinase 1)
- HADH (hydroxyacyl-CoA dehydrogenase)
- NALF2 (NALCN channel auxiliary factor 2)
- HESX1 (HESX homeobox 1)
- ALDH6A1 (aldehyde dehydrogenase 6 family member A1)
- FZD2 (frizzled class receptor 2)
- DR1 (down-regulator of transcription 1)
- CCDC33 (coiled-coil domain containing 33)
- AURKA (aurora kinase A)
- AQP1 (aquaporin 1 (Colton blood group))
- ARHGAP35 (Rho GTPase activating protein 35)
- CEP85 (centrosomal protein 85)
- SH3BP5 (SH3 domain binding protein 5)
- H4C4 (H4 clustered histone 4)
- EFCAB11 (EF-hand calcium binding domain 11)
- DEPDC1 (DEP domain containing 1)
- BAHD1 (bromo adjacent homology domain containing 1)
- HADHB (hydroxyacyl-CoA dehydrogenase trifunctional multienzyme complex subunit beta)
- ERG (ETS transcription factor ERG)
- DCP1A (decapping mRNA 1A)
- HLA-DMA (major histocompatibility complex, class II, DM alpha)
- CDC14B (cell division cycle 14B)
- HOMER2 (homer scaffold protein 2)
- API5 (apoptosis inhibitor 5)
- OXA1L (OXA1L mitochondrial inner membrane insertase)
- EPAS1 (endothelial PAS domain protein 1)
- PHGDH (phosphoglycerate dehydrogenase)
- CREBBP (CREB binding lysine acetyltransferase)
- DSCC1 (DNA replication and sister chromatid cohesion 1)
- BID (BH3 interacting domain death agonist)
- AKR1C1 (aldo-keto reductase family 1 member C1)
- H3C11 (H3 clustered histone 11)
- BLNK (B cell linker)
- FOXG1 (forkhead box G1)
- CASP10 (caspase 10)
- BLOC1S1 (biogenesis of lysosomal organelles complex 1 subunit 1)
- CCDC40 (coiled-coil domain 40 molecular ruler complex subunit)
- GLRX (glutaredoxin)
- EED (embryonic ectoderm development)
- ADSL (adenylosuccinate lyase)
